Organism: Homo sapiens
Source: Enrichr library Sciplex Drug Perturbation Signatures 2025
Set type: genes differentially expressed after treatment with a drug or compound
Resource: https://jaspar.elixir.no/

Up-regulated or higher (500):
LTBR, TMEM131, ZFYVE9, ABCC4, PITPNC1, RGS17, PPP1CB, CHORDC1, PTPRF, PPFIBP1, RBM39, ZYG11B, RPAP2, TARS3, PYGO1, LOC102724023, KCNT2, DNAJC7, CEACAM1, NRG1, SLC38A6, KMT2E, CBFA2T2, KIDINS220, LSM14A,
PI4KA, FHIT, TXNRD1, CAMK1D, NBEAL1, STK32B, LDAH, GABARAPL1, SUMF1, ACSL4, COQ8B, CLIP2, LACTB2, UTY, RPL31, INPP4A, MAP4K5, PPP1R9A, TGOLN2, R3HDM2, TMEM106B, ZMYM4, PPP1R12B, FGD6, CFDP1,
AMIGO2, ATRN, RAB5A, ZDHHC20, SFTPA2, BMPR1B, HDAC8, CACNA1D, ERI3, BAZ2B, HIBCH, YWHAE, TRIO, MYADM, NUDCD3, LRCH3, CYRIB, KMT5B, FGB, PRDM2, WDR72, NF1, ZNF280D, DYRK1A, TBC1D8,
HEATR5B, CLU, SKIL, FGA, DLG1, APPBP2, KIAA0319L, PLD3, ZNF565, AREG, MUC5B, DIPK1A, PAIP2, BRD3, ZMIZ1, NDEL1, LSG1, MBD4, CLIP4, RBM6, CCNJL, GCFC2, AGO3, LRPPRC, ATG14,
SMIM44, RPS8, PIGN, TIPARP, NR4A3, ICE2, RAB1A, CEP95, TTC3, ITGB1, ARFGEF1, SCMH1, SENP5, SUCLG2, MAGI2, TACC1, DNM2, SLC2A13, COP1, TCF12, SLC7A11, TMBIM6, HELZ, FBXL20, CNNM2,
AUTS2, TNRC6A, KDM5A, PATJ, AARS1, ARHGAP17, RAP1B, NDUFS1, CAMKMT, FOSL1, ZNF638, USP36, AFTPH, CLTC, GSK3B, TM9SF3, SLC38A1, SEC31A, MKLN1, PCM1, HERC4, APP, AP1G1, EZR, RPH3AL,
PLEKHA7, SLC22A3, PGM2L1, EGFR, SLC25A3, PRR12, ALDH3A2, CYBRD1, AGFG1, DAND5, SYNRG, PUM2, IRS2, HECTD4, KIFC3, PCDH9, HDGFL3, BICC1, TMPRSS4, IQCJ-SCHIP1, KIAA1217, TTC28, SLC7A5, CDC42SE2, HNRNPUL1,
GABRB3, MYO9A, FAM107B, YBX3, UACA, GULP1, FOCAD, ZCCHC7, NECTIN2, DOCK9, RPL13A, PHYKPL, UBR5, BTAF1, PTPRK, CUX1, BMERB1, SLC38A2, DDHD1, ETFA, ADGRA3, DLGAP3, COL4A3, MAP2K5, NRAS,
SVIL, TFPI, SEC11A, PCNX2, NUP160, ANKRD17, SMOC1, ADAM9, CA12, FBXW4, SMG7, PAPPA, DAPK1, ZNRF1, MDM2, SETX, SLC25A21, MICU1, TNS3, ATG13, TMEM214, NFAT5, ERBIN, EXT1, AKT3,
CP, FAM177A1, TTLL6, RPL8, ITM2C, TBC1D4, RUFY2, TNFRSF10B, UGDH, AHI1, MAP4K3, NCOA6, PRKD2, SOS1, RBMS2, MTHFD1L, GOLM1, AKAP10, RNF19A, GALNT15, PER2, LPGAT1, NEMF, APTX, IRF2BP2,
SYAP1, AIG1, FBXL17, C2CD5, KIAA1671, SCAF11, CRIM1, UTRN, EIF3H, EHBP1, BCAS1, GCLM, GPCPD1, ESYT2, MTCL2, CEP350, DENND4A, PALLD, ATE1, PAQR5, SF3B3, DNM1L, ERN1, FBXO11, VMP1,
SKAP2, TOM1L2, JDP2, EPC2, BCAS3, EAPP, EBF1, BHLHE40, PRKD1, RTF2, OS9, TMEM41B, DNMT3A, MTDH, DIP2C, PCBP2, SND1, CPPED1, AKAP13, ZSWIM7, FGG, MORF4L1, DNAAF9, PLD5, GLYR1,
RBBP8, CCND3, CNTNAP3, TTC19, ZZZ3, SLC25A43, GFPT1, LONP2, MBTD1, TPD52, RBM41, SIK2, SPOP, PON2, PLCB1, PIBF1, RPS12, PDE3B, TFCP2, GTF2IRD1, PDE8B, FCHSD2, ZSWIM5, RNF145, RHEB,
SPG11, TMEM161B, POLR2A, TSG101, CLNS1A, KATNIP, WASL, HLTF, SEC24D, MTUS1, SERINC5, ANK3, GNE, HS2ST1, TSC22D2, CAMSAP2, FARP2, TCF25, CACNA2D1, SNAP25, ZFHX3, FOSB, PPM1B, GNS, CAMK2D,
MACF1, FN1, COPA, PM20D1, SRBD1, ARID1B, NTN4, TGFBR1, LMBR1, PTBP2, SSH1, MBD5, RPL5, PLCB4, SERPINE1, PTTG1IP, PAPSS2, ZNF644, ATXN7L1, MLLT10, MIPOL1, NR3C1, PAFAH1B1, TNKS, RPS6KA3,
SELENOI, POGZ, PABPC1, RBFOX2, IL18, FAM168A, ASAP1, TRIP11, SCN9A, TTC7A, CDR2, IGFBP4, DENND5A, IER3, LYST, LARP4B, PHF14, EHMT1, RPS27, LDLRAD4, TPT1, LRMDA, DMXL1, NETO2, DGLUCY,
CPEB4, USP49, TNFSF15, PBX1, FBXL2, BTBD7, CHSY1, WWP1, NR1D2, SRRM2, USP54, PLEKHA5, SPATA6L, CD63, LARS1, SPAG9, RABEP1, EIF4A1, DIAPH2, ADGRV1, CRTC3, MUC13, GOLM2, PCSK5, KIAA1549,
MPHOSPH9, MAP3K13, SNU13, RAB11FIP3, SMARCC1, PLAUR, ADD1, PTPRM, PELI1, SEC24B, AGPS, FCGBP, ATOSA, KLHL15, CDC27, YWHAZ, ASXL1, ZNF496, PDIA6, ELF2, TSPAN14, NOSTRIN, AP3B1, SS18L1, USP32,
TRAPPC9, KLF12, POLG2, EPB41, CDC42BPA, ARF4, SPTAN1, SUSD1, SSBP2, MED12, MSI2, TUBD1, ARHGEF28, USP34, CHGB, CSPP1, NR4A1, IFT88, PPP2R2C, OGDH, OPHN1, CARS1, DDX46, COL4A5, ABLIM1,
VPS8, ZBTB20, PPP3CC, RHPN2, PNKD, STK24, SEC23IP, PDSS2, RFX7, ABCC3, SLC22A23, ATM, ATP6V0A1, PTGR1, YIPF4, VPS53, TMEM123, ACSL3, SLC23A1, FILIP1, SOS2, TMCC1, MTREX, PTPN4, SFXN4

Down-regulated or lower (500):
ABCC1 ABCC2 ABHD12 ABI2 ABL1 ABL2 ABTB3 ACACA ACBD3 ACIN1 ACTN4 ACTR2 AGAP1 AGR2 AKR1B10 AKR1C2 AKR1C3 ALDH1A1 ALDH3A1 ANKIB1 ANKRD11 ANKRD27 ANP32A ANP32E ANXA1
ANXA2 ANXA4 AP2B1 APIP AQR ARFGAP3 ARHGAP21 ARHGAP24 ARHGAP35 ARHGEF26 ARIH1 ARL15 ARMH3 ASPH ASPM ATAD1 ATAD2 ATAD2B ATP8B1 ATRX B4GALT5 BAIAP2L1 BAZ1B BCOR BIRC5
BRCA1 BRCA2 BSG BTN3A3 C1QBP CAMK2G CAPNS1 CAPRIN1 CAVIN1 CCDC88A CCT7 CD320 CD81 CDK12 CDK6 CDS2 CEACAM6 CEMIP2 CENPF CENPP CEP128 CEP20 CERS6 CHAF1A CHD1
CKAP4 CLINT1 CLIP1 CLPX CMIP CNOT4 CNTNAP3B COBL COL5A2 COLGALT1 COX5A COX6B1 COX8A CPLX2 CPNE8 CREBBP CS CSNK2A2 CST3 CTBP2 CTNNA1 CTSB CUL2 CYB5B DCAKD
DCBLD2 DDR1 DDX56 DEAF1 DHDDS DHTKD1 DHX9 DIAPH3 DLGAP4 DNM1 DNMBP DOCK1 DPP8 DRC8 DSG2 DUSP4 DYNC1H1 ECPAS ECT2 EDN1 EEIG1 EFL1 EFNA5 EGLN1 EIF2B3
EIF3B EIF5AL1 ELF3 ELOVL5 ELOVL6 EMC1 ENAH ENO1 EP400 EPB41L1 EXOC6B FADS2 FAF1 FAM120B FAM20B FANCA FANCC FANCI FAT1 FBL FEZ2 FGFR1 FGFR4 FKBP2 FLNB
FOXP1 FTH1 FTL FTO FZR1 GALNT2 GAPDH GATAD2A GCLC GCNT2 GDNF GGNBP2 GNAQ GNB1 GNPDA1 GPATCH8 GPBP1 GPC6 GPS2 GPX2 GSE1 GSPT1 GSR GTF3C2 HACD3
HADHA HDLBP HIPK3 HJURP HNRNPD HSP90AA1 HSPD1 IDE IFT81 IGF2BP1 IGF2BP3 IMMP2L IMMT INO80 INO80D INTS10 IPO9 IQGAP2 ITGA6 ITGB5 ITPRID2 JMJD1C KARS1 KATNBL1 KDELR1
KDM3B KDM6A KEAP1 KHSRP KIAA0319 KIF13A KIF13B KIF18A KIF18B KIF2A KLF5 KMT2C KNTC1 KRR1 KRT18 KRT7 KRT8 KRT81 KYNU LAMTOR4 LATS1 LDHA LDHB LGALS3BP LHFPL2
LLGL2 LOC112694756 LPAR1 LPCAT3 LRP10 LRP1B LRP8 LRRFIP1 MAGI3 MAN2C1 MAP3K11 MAP7 MARK2 MARK3 MAST4 MAVS MCM8 MEGF9 MELK METAP2 METTL15 METTL16 MGAT5 MGST3 MICAL2
MIS18BP1 MKI67 MLEC MLLT3 MORC4 MOSMO MRPL13 MRPS35 MRTO4 MSH2 MSL2 MSN MUC5AC MUSK MYLK MYO19 NAA35 NCAPG NCOA3 NCOR2 NEDD9 NEIL3 NME7 NNMT NOL9
NOP53 NPAT NQO1 NR6A1 NRIP1 NT5C2 NUCB1 NUDC NUFIP2 OAZ1 OLA1 OSBPL9 P4HB PAPOLA PARD3 PARG PARP1 PDCD4 PDE10A PDE3A PDE4B PDE4D PDE7A PDE7B PDGFD
PDIA4 PDLIM5 PEAK1 PFN1 PGAP1 PHAX PHGDH PHIP PHPT1 PIK3CB PIP4K2A PKM PKN2 PLCH1 PLEC PLEKHH2 PMEPA1 PMM2 PNISR PNPT1 POLE POLK POLR2L POTEF PPHLN1
PPIB PPIG PPP2R5E PRDX1 PRKCA PRKDC PRMT5 PROCR PRR11 PRRC2B PRRC2C PRTG PSMA3 PSMF1 PTGS2 PTMS PTP4A1 PTPRJ PUS7 PWP1 QKI QPCTL QRICH1 R3HDM1 RAB10
RABL6 RAD51B RAN RANBP2 RARB RASAL2 RB1 RBBP4 RBFOX3 RBL1 RBM15 RBM47 REXO2 RHOBTB1 RHOC RNASEH1 RNF111 RNF43 ROCK2 RORA RPL23A RPL30 RPL35 RPL36A RPL37
RPLP1 RPN2 RPS11 RPS19 RPS3 RTN4 S100A6 SAE1 SBNO1 SCD SEL1L SEPTIN9 SERPINA2 SETD2 SFSWAP SH3PXD2A SINHCAF SIPA1L3 SLC12A2 SLC2A1 SLC2A6 SLC35F3 SLC39A11 SLC3A2 SLC45A4
SLC6A6 SLTM SLX4IP SMAD3 SMAD6 SMARCA4 SMARCA5 SMC3 SMCHD1 SMYD3 SNRPA1 SNRPB SNRPD2 SNX17 SOCS6 SQSTM1 SREBF2 SSH2 ST3GAL2 STAU1 STK38L STX8 STXBP4 SYNCRIP TAX1BP1
TBC1D22A TBC1D5 TC2N TCERG1 TEAD1 TFDP2 TGFB2 THOC2 THRAP3 TKT TLK1 TLN1 TMBIM1 TMEM164 TMEM178B TMEM230 TMPO TNFRSF1A TNPO1 TOP2A TP53 TPI1 TPM3 TPX2 TRIM28
TTL TUBA1B TUBB4B TUFM TXN2 UBAP2L UBE2D3 UBE2K UBE2R2 UBL4A UEVLD UNK USP22 USP3 USP7 USP9X VARS1 VCL VCP VDAC2 VKORC1L1 VPS35L VPS72 WAC WASHC5
WDFY1 WDHD1 WDR4 WDR44 WDR62 WDR82 WNK1 WWTR1 XIAP XPO1 XRCC5 YIPF5 YWHAB YWHAQ YY1 ZBTB7A ZC3H3 ZEB1 ZFR ZMYND8 ZNF367 ZNF398 ZNF444 ZNF609 ZZEF1

Gene list: A549 SELISISTAT 100NM 72H
